CPC013 NPC 24H-vorinostat-10.0
Homo sapiens, Enrichr library LINCS L1000 Chem Pert

Set type: genes differentially expressed after treatment with a drug or compound
Resource: https://clue.io/

Up-regulated or higher (133):
- C1QA (complement C1q A chain)
- APOOL (apolipoprotein O like)
- ASMTL (acetylserotonin O-methyltransferase like)
- DPM2 (dolichyl-phosphate mannosyltransferase subunit 2, regulatory)
- MAP3K4 (mitogen-activated protein kinase kinase kinase 4)
- STUM (stum, mechanosensory transduction mediator homolog)
- C6orf62 (chromosome 6 open reading frame 62)
- GUCY1B1 (guanylate cyclase 1 soluble subunit beta 1)
- SLC5A6 (solute carrier family 5 member 6)
- CCDC40 (coiled-coil domain 40 molecular ruler complex subunit)
- PAX8 (paired box 8)
- CDH3 (cadherin 3)
- ALDH1B1 (aldehyde dehydrogenase 1 family member B1)
- CPED1 (cadherin like and PC-esterase domain containing 1)
- WSB2 (WD repeat and SOCS box containing 2)
- AKR1C2 (aldo-keto reductase family 1 member C2)
- SMC1A (structural maintenance of chromosomes 1A)
- AP1M2 (adaptor related protein complex 1 subunit mu 2)
- PLXND1 (plexin D1)
- NHLRC2 (NHL repeat containing 2)
- NOL3 (nucleolar protein 3)
- CCDC144A (coiled-coil domain containing 144A)
- VCAM1 (vascular cell adhesion molecule 1)
- ADCY9 (adenylate cyclase 9)
- CDC40 (cell division cycle 40)
- REEP4 (receptor accessory protein 4)
- MIF (macrophage migration inhibitory factor)
- ZNF813 (zinc finger protein 813)
- HMOX2 (heme oxygenase 2)
- C1QB (complement C1q B chain)
- DNAJC7 (DnaJ heat shock protein family (Hsp40) member C7)
- GNPAT (glyceronephosphate O-acyltransferase)
- NPEPL1 (aminopeptidase like 1)
- CA5BP1 (carbonic anhydrase 5B pseudogene 1)
- DCUN1D4 (defective in cullin neddylation 1 domain containing 4)
- ACOX3 (acyl-CoA oxidase 3, pristanoyl)
- ARL4C (ARF like GTPase 4C)
- C11orf71 (chromosome 11 open reading frame 71)
- DRD1 (dopamine receptor D1)
- AGPAT1 (1-acylglycerol-3-phosphate O-acyltransferase 1)
- GNAI2 (G protein subunit alpha i2)
- CHRNG (cholinergic receptor nicotinic gamma subunit)
- ERC2-IT1 (ERC2 intronic transcript 1)
- ABRAXAS2 (abraxas 2, BRISC complex subunit)
- COPZ1 (coat protein complex I subunit zeta 1)
- AFG3L2 (AFG3 like matrix AAA peptidase subunit 2)
- DNMT3L (DNA methyltransferase 3 like)
- DDX27 (DEAD-box helicase 27)
- WNT7A (Wnt family member 7A)
- ABHD2 (abhydrolase domain containing 2, acylglycerol lipase)
- ETV2 (ETS variant transcription factor 2)
- ACAA2 (acetyl-CoA acyltransferase 2)
- BHMT2 (betaine--homocysteine S-methyltransferase 2)
- KCNH6 (potassium voltage-gated channel subfamily H member 6)
- TFCP2 (transcription factor CP2)
- CIB2 (calcium and integrin binding family member 2)
- CFH (complement factor H)
- C9ORF38
- AGK (acylglycerol kinase)
- DLEC1 (DLEC1 cilia and flagella associated protein)
- GTSE1 (G2 and S-phase expressed 1)
- DMWD (DM1 locus, WD repeat containing)
- RREB1 (ras responsive element binding protein 1)
- CDYL (chromodomain Y like)
- CLDN15 (claudin 15)
- CDKN2A (cyclin dependent kinase inhibitor 2A)
- DAG1 (dystroglycan 1)
- CHMP6 (charged multivesicular body protein 6)
- COPS7B (COP9 signalosome subunit 7B)
- HNRNPH2 (heterogeneous nuclear ribonucleoprotein H2)
- HTR5A (5-hydroxytryptamine receptor 5A)
- PID1 (phosphotyrosine interaction domain containing 1)
- CDK13 (cyclin dependent kinase 13)
- AZGP1 (alpha-2-glycoprotein 1, zinc-binding)
- DKC1 (dyskerin pseudouridine synthase 1)
- MINDY1 (MINDY lysine 48 deubiquitinase 1)
- HADHA (hydroxyacyl-CoA dehydrogenase trifunctional multienzyme complex subunit alpha)
- PIN1 (peptidylprolyl cis/trans isomerase, NIMA-interacting 1)
- FRZB (frizzled related protein)
- UTP25 (UTP25 small subunit processome component)
- BLMH (bleomycin hydrolase)
- PKLR (pyruvate kinase L/R)
- ARHGAP11A (Rho GTPase activating protein 11A)
- FBXO24 (F-box protein 24)
- CRIM1 (cysteine rich transmembrane BMP regulator 1)
- CD58 (CD58 molecule)
- CCDC33 (coiled-coil domain containing 33)
- RPA1 (replication protein A1)
- AFF1 (ALF transcription elongation factor 1)
- LAP3 (leucine aminopeptidase 3)
- ZNF816 (zinc finger protein 816)
- WASHC3 (WASH complex subunit 3)
- ERG (ETS transcription factor ERG)
- PRNP (prion protein (Kanno blood group))
- PPFIBP1 (PPFIB scaffold protein 1)
- ARFGAP1 (ARF GTPase activating protein 1)
- CREBL2 (cAMP responsive element binding protein like 2)
- ADM (adrenomedullin)
- HSPH1 (heat shock protein family H (Hsp110) member 1)
- CDT1 (chromatin licensing and DNA replication factor 1)
- RPL18 (ribosomal protein L18)
- CCT6A (chaperonin containing TCP1 subunit 6A)
- RASA1 (RAS p21 protein activator 1)
- ZNF814 (zinc finger protein 814)
- IGHM (immunoglobulin heavy constant mu)
- ALDOB (aldolase, fructose-bisphosphate B)
- HSPA4 (heat shock protein family A (Hsp70) member 4)
- CMPK1 (cytidine/uridine monophosphate kinase 1)
- ACAT2 (acetyl-CoA acetyltransferase 2)
- ANO1 (anoctamin 1)
- GOLGA1 (golgin A1)
- ADAM17 (ADAM metallopeptidase domain 17)
- NPPB (natriuretic peptide B)
- NPY (neuropeptide Y)
- EDA2R (ectodysplasin A2 receptor)
- PIK3R3 (phosphoinositide-3-kinase regulatory subunit 3)
- APBA1 (amyloid beta precursor protein binding family A member 1)
- ASRGL1 (asparaginase and isoaspartyl peptidase 1)
- LSM14A (LSM14A mRNA processing body assembly factor)
- DHRS12 (dehydrogenase/reductase 12)
- CACNB2 (calcium voltage-gated channel auxiliary subunit beta 2)
- CARD10 (caspase recruitment domain family member 10)
- MCOLN1 (mucolipin TRP cation channel 1)
- SLC14A2 (solute carrier family 14 member 2)
- CYP51A1 (cytochrome P450 family 51 subfamily A member 1)
- ZNF586 (zinc finger protein 586)
- IL6ST (interleukin 6 cytokine family signal transducer)
- EPOR (erythropoietin receptor)
- CPNE3 (copine 3)
- CTSS (cathepsin S)
- INPP1 (inositol polyphosphate-1-phosphatase)
- RASGRF1 (Ras protein specific guanine nucleotide releasing factor 1)
- DLGAP4 (DLG associated protein 4)

Down-regulated or lower (159):
AASDHPPT, ABCE1, ACSF2, ACSL5, ACTR5, ADARB1, ADCK2, ADCY2, ADGRE3, AGER, AJAP1, AKT1, AKT2, ALDH1A3, ALPL, ANAPC5, APOBEC3G, ARHGAP32, ARHGAP33, ASCL1, ASPH, ATP2A3, ATP8B2, AVEN, BAZ2A,
BCL7A, BCLAF1, BHLHE40, BMP4, BPHL, BRF2, BTN3A2, BTNL2, C1orf56, C6orf47, CACYBP, CALD1, CALML5, CALY, CAMK2G, CASP3, CBFA2T2, CD320, CDC25B, CDC27, CDKN2D, CFLAR, CHMP2B, CHRNA4, CLCA1,
CLCNKB, CLDN7, CLEC7A, CNOT6, COCH, COL11A1, COL16A1, COX7A2, COX7B, CREB1, CRISP3, CRK, CROCCP3, CRYBB1, CRYBB2P1, CRYZ, CSGALNACT2, CYP1A1, CYTH2, DCAF11, DCAF8, ECPAS, EIF3G, EIF5A, ESYT1,
ETAA1, ETHE1, FAM13A, FASTKD1, FBLN1, FGA, FKBP1A, FOXM1, FRMPD4, GABRR2, GAPDH, GFPT1, GLOD4, GM2A, GNAO1, GNG5, GPRASP3, H2BC12, HAX1, HBB, HCFC2, HLA-DQB1, HNRNPA3, HSD17B11, ID3,
ID4, IER3IP1, IFNA14, IFRD1, IL22RA1, ILK, ISG20L2, ITGBL1, KCNA6, KCND3, KDM4A, KIAA0319L, KIFBP, KLF15, KNL1, LY75, MAP2K2, MEST, METTL4, MFNG, MOG, MSH6, MTFR1, MVB12B, NAV2,
NFATC4, NOC2L, NOS2, NPAS2, NPR2, NTRK2, PIGB, PLCE1, POP4, PPFIBP2, PPIA, PPP1R13B, PPP2R5D, PPWD1, PSRC1, PUS7L, QKI, RAC2, RITA1, RPAP1, RPL39L, RUVBL1, SHB, SNCA, STAMBP,
STC1, TCF12, TGFB1, TMCO1, TMED5, TSSK2, VCL, YRDC, ZCCHC24
